Organism: Homo sapiens
Source: Enrichr library LINCS L1000 Chem Pert
Set type: genes differentially expressed after treatment with a drug or compound
Resource: https://clue.io/

Up-regulated or higher (73):
- AAK1 (AP2 associated kinase 1)
- ABCF2 (ATP binding cassette subfamily F member 2)
- ADH5 (alcohol dehydrogenase 5 (class III), chi polypeptide)
- AK2 (adenylate kinase 2)
- ALX3 (ALX homeobox 3)
- AMDHD2 (amidohydrolase domain containing 2)
- ANXA2P2 (annexin A2 pseudogene 2)
- APMAP (adipocyte plasma membrane associated protein)
- APOOL (apolipoprotein O like)
- ARHGAP35 (Rho GTPase activating protein 35)
- ARID4B (AT-rich interaction domain 4B)
- ARID5B (AT-rich interaction domain 5B)
- ARL6IP1 (ARL6 interacting reticulophagy regulator 1)
- ASRGL1 (asparaginase and isoaspartyl peptidase 1)
- ATP11A (ATPase phospholipid transporting 11A)
- ATP2B3 (ATPase plasma membrane Ca2+ transporting 3)
- BCL2L10 (BCL2 like 10)
- BCL7A (BAF chromatin remodeling complex subunit BCL7A)
- BCLAF1 (BCL2 associated transcription factor 1)
- C5 (complement C5)
- CACNG5 (calcium voltage-gated channel auxiliary subunit gamma 5)
- CAPN10 (calpain 10)
- CCL18 (C-C motif chemokine ligand 18)
- CCL25 (C-C motif chemokine ligand 25)
- CCR9 (C-C motif chemokine receptor 9)
- CD44 (CD44 molecule (IN blood group))
- CDC23 (cell division cycle 23)
- CDH3 (cadherin 3)
- CFLAR (CASP8 and FADD like apoptosis regulator)
- CHD8 (chromodomain helicase DNA binding protein 8)
- CNTN1 (contactin 1)
- CORO1A (coronin 1A)
- DICER1 (dicer 1, ribonuclease III)
- DMTF1 (cyclin D binding myb like transcription factor 1)
- DNM1L (dynamin 1L)
- DNTTIP2 (deoxynucleotidyltransferase terminal interacting protein 2)
- DSG2 (desmoglein 2)
- EIF4B (eukaryotic translation initiation factor 4B)
- EN1 (engrailed homeobox 1)
- ENTREP3 (endosomal transmembrane epsin interactor 3)
- ESR1 (estrogen receptor 1)
- FAIM (Fas apoptotic inhibitory molecule)
- FAM131B (family with sequence similarity 131 member B)
- FBXL12 (F-box and leucine rich repeat protein 12)
- FRZB (frizzled related protein)
- GPR107 (G protein-coupled receptor 107)
- GRIK1 (glutamate ionotropic receptor kainate type subunit 1)
- GUF1 (GTP binding elongation factor GUF1)
- HDC (histidine decarboxylase)
- HNF4G (hepatocyte nuclear factor 4 gamma)
- HOMER2 (homer scaffold protein 2)
- IGF2R (insulin like growth factor 2 receptor)
- IGFALS (insulin like growth factor binding protein acid labile subunit)
- LAP3 (leucine aminopeptidase 3)
- MELK (maternal embryonic leucine zipper kinase)
- NABP1 (nucleic acid binding protein 1)
- NOTCH1 (notch receptor 1)
- NR0B1 (nuclear receptor subfamily 0 group B member 1)
- NR0B2 (nuclear receptor subfamily 0 group B member 2)
- OXA1L (OXA1L mitochondrial inner membrane insertase)
- PHGDH (phosphoglycerate dehydrogenase)
- PPCDC (phosphopantothenoylcysteine decarboxylase)
- REX1BD (required for excision 1-B domain containing)
- RFC2 (replication factor C subunit 2)
- RGS10 (regulator of G protein signaling 10)
- SLC19A4P (solute carrier family 19 member 4, pseudogene)
- SLC25A46 (solute carrier family 25 member 46)
- SLC27A3 (solute carrier family 27 member 3)
- STX1A (syntaxin 1A)
- UBQLN2 (ubiquilin 2)
- UTP14A (UTP14A small subunit processome component)
- ZNF10 (zinc finger protein 10)
- ZNF586 (zinc finger protein 586)

Down-regulated or lower (56):
- FH (fumarate hydratase)
- DDX27 (DEAD-box helicase 27)
- CD164 (CD164 molecule)
- IFT122 (intraflagellar transport 122)
- GM2A (ganglioside GM2 activator)
- KCNK7 (potassium two pore domain channel subfamily K member 7)
- SDHAF3 (succinate dehydrogenase complex assembly factor 3)
- PRLH (prolactin releasing hormone)
- LHX1 (LIM homeobox 1)
- CPNE6 (copine 6)
- ATP2A3 (ATPase sarcoplasmic/endoplasmic reticulum Ca2+ transporting 3)
- AMN (amnion associated transmembrane protein)
- HSPA13 (heat shock protein family A (Hsp70) member 13)
- NRF1 (nuclear respiratory factor 1)
- DLC1 (DLC1 Rho GTPase activating protein)
- PLEKHJ1 (pleckstrin homology domain containing J1)
- CTBP2 (C-terminal binding protein 2)
- KCNA2 (potassium voltage-gated channel subfamily A member 2)
- CREB1 (cAMP responsive element binding protein 1)
- GAR1 (GAR1 ribonucleoprotein)
- B3GALT2 (beta-1,3-galactosyltransferase 2)
- IMPG1 (interphotoreceptor matrix proteoglycan 1)
- AP3S2 (adaptor related protein complex 3 subunit sigma 2)
- NPM1 (nucleophosmin 1)
- API5 (apoptosis inhibitor 5)
- KDR (kinase insert domain receptor)
- FEV (FEV transcription factor, ETS family member)
- CASP10 (caspase 10)
- DUSP4 (dual specificity phosphatase 4)
- ADCK2 (aarF domain containing kinase 2)
- DUSP1 (dual specificity phosphatase 1)
- CAPRIN1 (cell cycle associated protein 1)
- CD24 (CD24 molecule)
- BNC2 (basonuclin zinc finger protein 2)
- RPP38 (ribonuclease P/MRP subunit p38)
- DRAP1 (DR1 associated protein 1)
- CASKIN2 (CASK interacting protein 2)
- ANAPC5 (anaphase promoting complex subunit 5)
- IGFBP1 (insulin like growth factor binding protein 1)
- ASS1 (argininosuccinate synthase 1)
- ALDOA (aldolase, fructose-bisphosphate A)
- IL12A (interleukin 12A)
- TOR1A (torsin family 1 member A)
- BTNL2 (butyrophilin like 2)
- CAPNS1 (calpain small subunit 1)
- ADGRB3 (adhesion G protein-coupled receptor B3)
- BAZ1B (bromodomain adjacent to zinc finger domain 1B)
- BMP7 (bone morphogenetic protein 7)
- ARHGEF17 (Rho guanine nucleotide exchange factor 17)
- NRCAM (neuronal cell adhesion molecule)
- CTDP1 (CTD phosphatase 1)
- KCNA10 (potassium voltage-gated channel subfamily A member 10)
- CTTN (cortactin)
- CLEC1B (C-type lectin domain family 1 member B)
- TIPARP (TCDD inducible poly(ADP-ribose) polymerase)
- EIF4EBP1 (eukaryotic translation initiation factor 4E binding protein 1)

Gene list: CPC006 SW480 6H-dg-041-40.0
